# BRD-K89209981_(4-(hydroxydiphenylmethyl)-1H-1,2,3-triazol-1-yl)(4-(hydroxydiphenylmethyl)piperidin-1-yl)methanone_HEPG2_6.0_h_10.0_um

Organism: Homo sapiens
Source: Harmonizome dataset LINCS L1000 CMAP Signatures of Differentially Expressed Genes for Small Molecules
Set type: small molecule perturbation
Association: gene-small molecule associations by differential expression of gene following small molecule perturbation
Measurement: gene expression by L1000 assay

Increased expression (44):
1060P11.3, ADA2, AKR1B1, AKR1C1, AKR1C2, AKR1C3, C14orf132, CASP2, COQ8A, CSGALNACT1, CST3, CYP1B1, DHCR24, DHCR7, DHRS3, EIF2S3, EPHX1, FTH1, HLA-B, HMGCR, HMGCS1, HMOX1, HNMT, IDI1, KLK11,
LGALS3, LGR5, LTBP3, MAFB, MDK, MSMO1, MUC5B, NES, NQO1, PODXL, RAMP1, REG1A, RGS2, SCD, SERPINA3, TFF1, TXNIP, UCP2, ZNF423

Decreased expression (40):
- ADORA2B (adenosine A2b receptor)
- AQP3 (aquaporin 3 (Gill blood group))
- ATF3 (activating transcription factor 3)
- C1orf116 (chromosome 1 open reading frame 116)
- CDC42EP3 (CDC42 effector protein 3)
- CHI3L1 (chitinase 3 like 1)
- CHIC2 (cysteine rich hydrophobic domain 2)
- CLCA4 (chloride channel accessory 4)
- CXCL13 (C-X-C motif chemokine ligand 13)
- CXCL14 (C-X-C motif chemokine ligand 14)
- CYP4B1 (cytochrome P450 family 4 subfamily B member 1)
- DCN (decorin)
- DUSP5 (dual specificity phosphatase 5)
- EFEMP1 (EGF-like fibulin extracellular matrix protein 1)
- EGR1 (early growth response 1)
- ENPP2 (ectonucleotide pyrophosphatase/phosphodiesterase 2)
- F2RL1 (F2R like trypsin receptor 1)
- FAIM (Fas apoptotic inhibitory molecule)
- FLRT3 (fibronectin leucine rich transmembrane protein 3)
- GBP1 (guanylate binding protein 1)
- GPNMB (glycoprotein nmb)
- GUCY1A1 (guanylate cyclase 1 soluble subunit alpha 1)
- GUCY1B1 (guanylate cyclase 1 soluble subunit beta 1)
- HOPX (HOP homeobox)
- HPGD (15-hydroxyprostaglandin dehydrogenase)
- ID1 (inhibitor of DNA binding 1)
- IER3 (immediate early response 3)
- IFI16 (interferon gamma inducible protein 16)
- MAFF (MAF bZIP transcription factor F)
- MALL (mal, T cell differentiation protein like)
- NNMT (nicotinamide N-methyltransferase)
- PDLIM3 (PDZ and LIM domain 3)
- RAPGEF5 (Rap guanine nucleotide exchange factor 5)
- SERPINE2 (serpin family E member 2)
- TFPI2 (tissue factor pathway inhibitor 2)
- TM4SF1 (transmembrane 4 L six family member 1)
- TSPAN13 (tetraspanin 13)
- TUBB6 (tubulin beta 6 class V)
- TUSC3 (tumor suppressor candidate 3)
- ZNF586 (zinc finger protein 586)
